Organism: Homo sapiens
Source: Harmonizome dataset LINCS L1000 CMAP Signatures of Differentially Expressed Genes for Small Molecules
Set type: small molecule perturbation
Association: gene-small molecule associations by differential expression of gene following small molecule perturbation
Measurement: gene expression by L1000 assay

Increased expression (130):
NRP1, PLK2, TRIM2, CAV2, ENAH, CDKN1A, SYT17, ACTN1, CALD1, RIMS3, CTSB, CYFIP2, PRSS23, THY1, CHI3L1, FN1, MT1X, G0S2, CDKN1C, BLMH, CDH3, GPR161, NUDT11, SPARC, CREG1,
ENO2, TIMP3, AMIGO2, TFAP2B, FUCA1, HPCAL1, RPS4Y1, IDH1, FABP4, SLC2A3, GPNMB, GNG11, SDC2, SH3BGRL, CCN1, CTSL, TUBA1A, FOXO4, MID1, SYNM, PDK4, SCPEP1, TSPAN4, PLAU, TXNRD1,
APOD, ADGRF5, RHOBTB3, NETO2, NRN1, H2BC5, CCN2, NDRG1, SMYD3, OSTM1, SYT1, MMP9, COL5A2, MAOA, LOXL2, PFKM, F13A1, PMP22, LMO2, ARG2, TMSB15A, DPYSL2, BEX3, MLLT11, H1-2,
MT2A, ABCG1, DEGS1, TBPL1, IGFBP7, GNB5, PSPH, RAB29, STC1, ATRX, METRN, PDLIM3, BLVRA, GABBR1, MMD, TNNT1, NPTX2, CDC42BPA, CEBPA, PALLD, GREM1, MAF, SLC26A2, PLA2G7, SDCBP,
CYRIA, WNT5A, RAB26, NIPSNAP1, CAV1, KYNU, CREBL2, GDF15, EEF1A2, 1060P11.3, VIM, PODXL, LGMN, RRAGD, CHST15, TMEM123, FADS1, SNAI2, CSRP2, GYG2, GLRX, STXBP1, NELL2, FGF13, EPHX1,
WDTC1, CD36, STOM, PRAME, PRKAR2B

Decreased expression (67):
TYMS, DKK1, ESR1, ZNF586, PLAC8, LPAR1, TJP2, PSMG2, LTF, TPD52L1, KRT13, IGHM, MAPK13, MYRF, DPT, ESRP1, MCM5, UPK1B, KIT, USP14, MAL, SRC, SCEL, PSMB3, MCM3,
SLC5A6, TCL1A, ADAM28, PCLAF, CCNA2, PMP2, AKR1C2, SORL1, SPRR1A, PRDX2, PDLIM1, KRT7, SLC27A2, SLC35F2, SIAH2, PSCA, CRYAB, MRPS30, PTGIS, NAT10, GRWD1, PTX3, KLK6, HLA-DQA1, CYTIP,
LY6D, PRMT1, DUSP5, PLBD1, TP53, PPIF, PUF60, UBE2C, PXMP2, SPINK1, CYP3A5, GATM, GAS2, TLCD3A, FERMT1, U2SURP, SPRR3

Set: BRD-K16485616_mocetinostat_HT29_24_h_3.33_um
